Organism: Homo sapiens
Source: Harmonizome dataset GEO Signatures of Differentially Expressed Genes for Viral Infections
Set type: virus perturbation
Association: gene-virus associations by differential expression of gene following viral infection
Measurement: gene expression by microarray

Increased expression (300):
ERCC3, NIPAL3, TRIM5, ETHE1, IFIT1B, SRSF7, ATP8B4, HERC6, IFIT3, C12orf60, ZNF800, DDX20, RRAS, LSM12, TRIM6-TRIM34, TRAF1, EDEM1, KIF5C, TDRD7, TMEM120A, OPRL1, SDCBP2, PTGES3, DEDD2, IFITM3,
WDR12, HDLBP, MITD1, PTPRC, GPNMB, ISG15, GBP7, DYNLL1, TAPBPL, PARP11, PAPOLA, GBP6, USP25, TWF1, MGAT2, B2M, MAN2A1, WDR36, GBP2, AMOTL2, XAF1, HLA-A, SYT8, SEC23B, RTP4,
PSMB8, IRF1, CCT6B, JAML, NFAM1, RNF139, H4C11, HLA-F, HLA-E, IRF9, CAST, NFKBIA, USP18, GSR, SLC2A1, ANKFY1, USP38, FMR1, PAX8, GPATCH4, NFKBIB, SELE, HSPA5, TARDBP, TOGARAM2,
IFIH1, PPM1K, ANKLE2, RIGI, PARP12, GPAT3, NTS, RBM43, MOCOS, METRNL, OCEL1, EYA2, WARS1, RIPK2, USO1, CRELD2, SDE2, PPM1F, SLC10A7, BTAF1, STK35, SPCS3, ST6GALNAC4, OASL, PILRB,
WDR76, SLC6A20, CCRL2, COPB1, MICB, COQ8B, STRN, DDI2, REST, TNFAIP3, AIDA, FLOT1, MCMBP, SNAP29, DDX60, CD274, PGLYRP1, PXK, TMEM87A, HP, IFIT2, ERAP1, MAP3K8, CMPK2, DTX2,
CLINT1, KPNA4, HOXA9, GADD45A, GNL2, TBCB, IFI44, GBP5, HSH2D, NOXO1, RPUSD1, TASL, IL1A, TBK1, DNAJB1, STAT1, FBXO7, NUAK2, TMF1, MRPL3, PPP1R3D, NUP58, DNAJC21, TIRAP, OSGIN1,
IDH3B, GCH1, MAPKAPK5, NAA20, ORAI3, NUFIP2, TOP3A, EIF2AK2, CFAP298, CSTF2, VILL, SAMHD1, PDCD7, IFI35, TMEM214, ZNRF2, IFI16, NUS1, ZBP1, PDIA6, APBB1IP, BCL2L13, POU4F2, SLFN12L, EEF2KMT,
PPP2R2D, RNF213, OAS2, TMEM221, PNP, ARL6, VKORC1L1, ASB13, ZFPM1, LRWD1, SAXO4, C6orf62, OR10Q1, HSPA8, CRK, LYST, INTS4, TUT7, ZNF260, AKT1S1, SDCBP, ATE1, SLC16A3, DNAJA2, PIGR,
TOR3A, SLC28A2, GBP4, FBXW7, PLAC8, PARP14, GID8, OXSM, ZFAND3, ARHGAP30, PTPN1, TRIM21, PPP4R2, RAB5C, CHODL, TLR6, SH3BP5L, DENND2D, STX11, IMMT, CPSF2, EVI2B, IFT38, SFT2D2, EPPK1,
DNAI7, TFAM, PSMB9, CSF2RA, PSME2, HOOK2, ZUP1, TCF20, RNPEP, NDRG1, DDIT3, RNF31, ANXA4, ATL2, CITED4, RIN1, HSPD1, SHISA5, CDC42SE1, PLXNC1, GCLM, IRF7, RBM34, CD244, TOR1AIP1,
ETNK1, FEN1, LATS1, SLC25A32, PCGF5, SAMD9L, FASTKD2, EIF2B5, PRPF3, SAP30, CYFIP2, YWHAZ, UBE2F, MYC, TUFT1, WDR75, BTG1, PIWIL4, DNAJB9, BRD2, ZFP3, RECQL5, KRI1, GPANK1, KYAT3,
DPYS, LOC101929327, RFK, EIF5, ZBTB24, NPL, CP, DCP2, USP15, PCSK7, SLFN5, XDH, TRA2B, CCDC88B, IDO1, SMARCAL1, TSR1, BHLHE40, PGS1, FAM241A, NADK, RRP36, GPBP1L1, GFER, AHSA1

Decreased expression (300):
EI24, RIT1, CBX8, NUDT21, ACOXL, BCL2L2, BMPR1A, ABCB1, NBEAL1, PRSS36, SLC25A16, PRKDC, CRYL1, ZFTRAF1, MTFP1, HSD3B7, ACOT2, RDM1, EEF1B2, HEXIM1, TMEM184C, SMS, BEND4, CEP63, ZNF2,
RNF130, SUCO, CAB39L, ARL2BP, THAP11, PCYOX1, PEX10, RNFT1, B4GALT4, PAFAH2, APMAP, METTL26, FKBP9, MRPL34, H2BC11, RTL8C, TBC1D10A, DAD1, ADO, SESTD1, MAVS, HIGD2A, HCFC1R1, CA11, CD81,
HOXA5, CYREN, EFEMP1, WFDC1, LRRN4CL, COL12A1, ZNF799, SAMTOR, MYH7, SLC30A4, TMPRSS2, MOB2, RCAN2, MTMR12, L3HYPDH, PXMP4, HGSNAT, POGLUT2, FXYD3, FAHD2B, ZBTB1, CYRIA, SUOX, SLC48A1, HABP4,
GPRIN3, TRMT9B, AMZ2, TSPAN17, PPDPF, ASPH, TTC13, ANK3, AGGF1, COP1, DUSP22, PRUNE1, RP9, DGKA, ENPP1, ANAPC5, PPFIBP2, SLC44A1, SRPX2, S100B, PACC1, DNAJC10, SPAST, SDC2, MT-ND4L,
ZNF22, ELP4, RPA1, SLC19A2, MPV17, SLC2A13, CTNNBIP1, LZTR1, EDEM3, BRK1, MND1, C2orf76, H2AJ, SCN3B, TXNDC16, ZNF383, ZRANB1, PAQR4, TEX15, ARHGAP18, HADH, NIP7, SLC17A5, SMO, KIF13A,
CTF1, NAPEPLD, CUBN, KLHL27, FBLN5, NDUFC1, MFSD1, GAMT, THNSL2, ENPEP, FAHD1, ARFIP1, MCEE, SLC68A1, TFB2M, NRP1, RASGRF2, IQCC, BACE2, SPARCL1, VIRMA, CTNS, EBPL, RHOQ, ZNF787,
MED14, TPP1, SERINC5, FAM162A, ENHO, TMEM203, PRMT2, ST6GALNAC3, GSTM3, HAUS1, BTD, PLCD3, RAB2B, REV3L, SYNCRIP, TSHZ1, IDS, FERMT2, UBE2G1, RPUSD4, RO60, ZNF410, RABGAP1L, TPK1, NME3,
CDKN2C, PI4KB, WTIP, C2CD2L, TCAF2, CPPED1, MPZL1, SLC12A2, DPY19L4, HEXA, DNAJC19, RNF7, RANBP3L, HTRA4, CLK4, TMEM132C, EMCN, PLPP7, GLB1L, PCCB, CCDC28B, ID1, COLEC12, ZNF503, GPRC5A,
GOLM2, CCDC107, ACOX1, TUSC2, S100A16, PPP1R3C, CRYZ, SNRPN, ROBO2, PIGC, BOK, PREP, PRKCA, EPM2AIP1, FBXL20, TM7SF3, PTP4A2, NICN1, EVPL, SULF1, FZD3, IFT46, DECR2, SUMF1, DAP3,
ADD3, LHFPL6, RASL11B, H2BC5, ITGB3BP, LMO1, PID1, AKAP7, MBTPS1, AMACR, PPP1R14C, VDAC1, USP46, TMEM14A, DGLUCY, CCNG2, DDX3Y, TMEM35B, SORT1, CPM, GPRASP3, RAB33B, SLC26A11, GRAMD4, ANKRD26,
WDR47, SAT2, RPL21, GALNT4, FBXO3, ULK1, MEST, CYBRD1, TSLIG2, TLE5, SDR42E1, CUL4A, CCDC149, TM2D2, TPD52L1, FAABTP, ANO1, BPNT2, COPZ2, SYTL2, GPT2, GTF2A2, TSPAN15, METTL21A, METTL27,
ACAA2, EID1, SCOC, CATSPERE, ELP3, STX17, SEPHS1, GNG11, RGS5, GREB1L, PRADC1, SSX2IP, C15orf61, EEIG2, IP6K2, BTBD6, PLIN3, RELL1, GMCL1, LIMD1, MPV17L, LMBR1, RUFY2, ACOX3, TSN

Gene set: RSV-A2_24Hour-B6.129PF1_J_None_GSE18170
Study: GSE18170
Link: http://www.ncbi.nlm.nih.gov/geo/query/acc.cgi?acc=GSE18170
